Organism: Homo sapiens
Source: Harmonizome dataset CMAP Signatures of Differentially Expressed Genes for Small Molecules
Set type: small molecule perturbation
Association: gene-small molecule associations by differential expression of gene following small molecule perturbation
Measurement: gene expression by microarray

Increased expression (99):
- AAMDC (adipogenesis associated Mth938 domain containing)
- ABCB6 (ATP binding cassette subfamily B member 6 (LAN blood group))
- ADAM22 (ADAM metallopeptidase domain 22)
- AFDN (afadin, adherens junction formation factor)
- ALDH2 (aldehyde dehydrogenase 2 family member)
- APOBEC3G (apolipoprotein B mRNA editing enzyme catalytic subunit 3G)
- ATP6AP1 (ATPase H+ transporting accessory protein 1)
- BUB1 (BUB1 mitotic checkpoint serine/threonine kinase)
- CACTIN (cactin, spliceosome C complex subunit)
- CBFA2T2 (CBFA2/RUNX1 partner transcriptional co-repressor 2)
- CCDC93 (CCC complex scaffolding subunit CCDC93)
- CCNG2 (cyclin G2)
- CCNJL (cyclin J like)
- CCNO (cyclin O)
- CDC14B (cell division cycle 14B)
- CFAP410 (cilia and flagella associated protein 410)
- CNPPD1 (cyclin Pas1/PHO80 domain containing 1)
- CNR2 (cannabinoid receptor 2)
- COBL (cordon-bleu WH2 repeat protein)
- COG5 (component of oligomeric golgi complex 5)
- CORO2A (coronin 2A)
- CYP1A1 (cytochrome P450 family 1 subfamily A member 1)
- EVC (EvC ciliary complex subunit 1)
- FBXW10B (F-box and WD repeat domain containing 10B)
- FCMR (Fc mu receptor)
- FMO4 (flavin containing dimethylaniline monoxygenase 4)
- GARNL3 (GTPase activating Rap/RanGAP domain like 3)
- GDPD3 (glycerophosphodiester phosphodiesterase domain containing 3)
- GLUL (glutamate-ammonia ligase)
- GPR135 (G protein-coupled receptor 135)
- GPR37 (G protein-coupled receptor 37)
- GRTP1 (growth hormone regulated TBC protein 1)
- HLA-DOA (major histocompatibility complex, class II, DO alpha)
- HRG (histidine rich glycoprotein)
- IFT38 (intraflagellar transport 38)
- IGFBP7 (insulin like growth factor binding protein 7)
- IL1RN (interleukin 1 receptor antagonist)
- KRIT1 (KRIT1 ankyrin repeat containing)
- LAMP1 (lysosome associated membrane protein 1)
- LIPG (lipase G, endothelial type)
- LMF2 (lipase maturation factor 2)
- MAL (mal, T cell differentiation protein (MAL blood group))
- MAN2C1 (mannosidase alpha class 2C member 1)
- MAP3K5 (mitogen-activated protein kinase kinase kinase 5)
- MAP7 (microtubule associated protein 7)
- MAPK7 (mitogen-activated protein kinase 7)
- MDM2 (MDM2 proto-oncogene)
- MED18 (mediator complex subunit 18)
- MFGE8 (milk fat globule EGF and factor V/VIII domain containing)
- MST1 (macrophage stimulating 1)
- MUC1 (mucin 1, cell surface associated)
- MXD3 (MAX dimerization protein 3)
- NDUFB7 (NADH:ubiquinone oxidoreductase subunit B7)
- NFATC4 (nuclear factor of activated T cells 4)
- NMNAT2 (nicotinamide nucleotide adenylyltransferase 2)
- OPA3 (outer mitochondrial membrane lipid metabolism regulator OPA3)
- PAFAH2 (platelet activating factor acetylhydrolase 2)
- PATJ (PATJ crumbs cell polarity complex component)
- PER3 (period circadian regulator 3)
- PHC3 (polyhomeotic homolog 3)
- PITPNM1 (phosphatidylinositol transfer protein membrane associated 1)
- PLCD1 (phospholipase C delta 1)
- PLIN2 (perilipin 2)
- PML (PML nuclear body scaffold)
- PMS2P2 (PMS1 homolog 2, mismatch repair system component pseudogene 2)
- PPIL2 (peptidylprolyl isomerase like 2)
- PRAMEF11 (PRAME family member 11)
- PRKCH (protein kinase C eta)
- PRY (PTPN13 like Y-linked)
- PTK7 (protein tyrosine kinase 7 (inactive))
- RARG (retinoic acid receptor gamma)
- RPL10 (ribosomal protein L10)
- RPL35A (ribosomal protein L35a)
- RWDD3 (RWD domain containing 3)
- SLC10A2 (solute carrier family 10 member 2)
- SLC1A7 (solute carrier family 1 member 7)
- SLCO2A1 (solute carrier organic anion transporter family member 2A1)
- SMG6 (SMG6 nonsense mediated mRNA decay factor)
- SOCS6 (suppressor of cytokine signaling 6)
- SOX30 (SRY-box transcription factor 30)
- SREBF2 (sterol regulatory element binding transcription factor 2)
- SULT1A2 (sulfotransferase family 1A member 2)
- SULT2B1 (sulfotransferase family 2B member 1)
- TAS2R10 (taste 2 receptor member 10)
- TBXAS1 (thromboxane A synthase 1)
- TCF4 (transcription factor 4)
- TDRKH (tudor and KH domain containing)
- TPP1 (tripeptidyl peptidase 1)
- TSPAN8 (tetraspanin 8)
- TTC38 (tetratricopeptide repeat domain 38)
- TXNRD3 (thioredoxin reductase 3)
- VPREB1 (V-set pre-B cell surrogate light chain 1)
- VPS50 (VPS50 subunit of EARP/GARPII complex)
- VWA5A (von Willebrand factor A domain containing 5A)
- XPNPEP1 (X-prolyl aminopeptidase 1)
- ZFP36L2 (ZFP36 like 2 zinc finger CCCH-type)
- ZNF639 (zinc finger protein 639)
- ZNF75D (zinc finger protein 75D)
- ZSCAN2 (zinc finger and SCAN domain containing 2)

Decreased expression (97):
ITGB2, DCAF10, AMPD2, CEP85, FAM222B, SH3BGR, TRAIP, GRWD1, SNORA21, P3H1, TMEM183A, OLFML2A, FBXL7, CREB3, BCL11B, ALG12, KRT4, RASSF8, CIRSR, ORAI3, DHRS11, CHCHD3, ERN2, ROBO3, TNFSF9,
CRYBA2, PLEKHO2, ECM1, LYPD3, MVP, H1-3, HOXA4, PAQR6, RNF122, CATSPERZ, TAF15, VPS33A, VPS35L, GPR3, ACADSB, SOD3, IFNA14, PRSS22, STAG3, CA5BP1, INCENP, MRNIP, GALNT14, EVPL, LRRC15,
ASB13, WNT10B, DNAH17, POM121, PAK6, SLC41A3, PIM1, PHC1, EAF2, NID2, DNAJC3, PLCB3, CGREF1, POLR3D, DCBLD2, HOXA7, TBC1D19, ENTPD5, NDE1, CIDEB, HAMP, DHRS9, TRPC4AP, KRT31, TAGLN3,
NPM3, TEDC2, CPAP, H2BC10, UBIAD1, NPFFR1, BMERB1, GTF2H2B, FAM120C, HOXC10, DYRK4, TUBA3C, REXO4, ZNF675, SGK2, GATC, CORT, ANKZF1, FIRRM, POLH, TMEM209, CFAP69

Gene set: acenocoumarol-5878
